# GSE164874 5 V 4 PREDNISOLONE HUMAN

Organism: Homo sapiens
Source: Enrichr library RummaGEO DrugPerturbations 2025
Set type: genes differentially expressed after treatment with a drug or compound
Resource: https://rummageo.com/

Up-regulated or higher (611):
ABCF2-H2BK1, ABHD2, ACTG2, ACTL6A, ACTN1, ACTN4, ADAM9, ADD2, ADM, ADPGK, AFDN, AIFM2, ALCAM, ALPL, ALYREF, ANAPC1, ANGPTL4, ANKRD44, ANLN, ANXA1, ANXA2, ANXA5, ANXA7, AP2B1, APLP2,
APMAP, ARCN1, AREG, ARHGAP17, ARHGDIB, ARPC2, ARPC5L, ARSJ, ATAD3B, ATCAY, ATP10A, ATP8B1, AURKA, AURKB, AXL, BAZ1B, BCAP31, BCAR3, BDNF, BHLHE40, BIRC5, BRCA1, BRMS1L, BUB1, C12orf75,
C8orf33, CADM3, CALD1, CALU, CANX, CAP1, CAPN2, CAV1, CAV2, CCDC47, CCDC80, CCN2, CCN4, CCNA2, CCNB1, CCND1, CCT5, CCT6A, CD44, CD55, CD59, CDC20, CDC25A, CDC42EP3, CDC45,
CDC6, CDCA2, CDCA3, CDCA8, CDCP1, CDH13, CDH6, CDK2, CDKN3, CENPI, CENPN, CENPO, CEP128, CEP250, CEP55, CEP85, CEP89, CERS2, CHAF1A, CHST3, CITED2, CKAP5, CKS1B, CLCF1, CLDN11,
CLIC1, CLN6, CLSPN, CNTNAP2, COL4A1, COL4A2, COL8A1, COPS8, CORO1C, COTL1, CPA4, CPLX2, CPPED1, CPT1A, CREB3L2, CRELD2, CRIM1, CSRP1, CTBP2, CTNND2, CTPS1, CTSB, CTSC, CTSL, CTTN,
CXCL1, CXXC1, DAB2, DDX39A, DENND5A, DEPDC1B, DHDDS, DHFR, DHX9, DIAPH1, DIAPH3, DKC1, DKK1, DLST, DNAJC9, DNMT1, DOCK5, DPP9, DPYSL2, DPYSL3, DRAXIN, DSN1, DSPP, DUSP12, DUSP4,
DUSP5, DUSP6, DUT, EBNA1BP2, ECM1, EFNB2, EI24, EIF2B1, EIF4G1, EIF5AL1, ELOA, ELOVL1, EMC1, EMP1, ENO2, EPAS1, EPHA2, EPS8, ERC2, ERCC6L, ERLIN1, ERRFI1, ESYT2, ETS1, ETS2,
ETV4, EXO1, EXOSC2, EXT1, EZR, F2R, F2RL1, FAM219A, FANCA, FANCD2, FBLN5, FCF1, FEN1, FGFR3, FHL2, FKBP1A, FKBP4, FKBP5, FLII, FLNB, FLT1, FN1, FOSL1, FOXC2, FOXM1,
FRMD4A, FTSJ3, GADD45B, GAP43, GCNT1, GDF6, GFPT2, GGH, GGT5, GINS1, GINS2, GLE1, GLIS3, GLOD4, GLUL, GPR176, GPRC5A, GPRIN1, GREM1, GRIA1, GSPT1, GTSE1, H2AZ1, H3-3B, HAPLN1,
HAT1, HAUS2, HAUS8, HEG1, HIF1A, HJURP, HMGA1, HMGXB4, HNRNPA2B1, HNRNPAB, HNRNPD, HNRNPM, HNRNPR, HNRNPU, HOXB9, HPCAL1, HSP90AA1, HSP90B1, HSPA14, HSPA5, HSPA9, ICMT, ID3, IER3, IER5,
IFRD1, IGF2BP2, IGFBP1, IGFBP7, IGFBPL1, IKBIP, IL1R1, INCENP, IQCJ-SCHIP1, IQGAP1, IQGAP3, IRS2, ITGA10, ITGA5, ITGB1BP1, ITGB3, ITGB5, ITGBL1, ITPR3, ITPRIP, JADE2, JOSD1, JPT2, KCNE4, KCNG1,
KCNK2, KCNQ2, KCTD10, KIF20A, KIF22, KIF23, KIF2C, KIF4A, KLF6, KLF9, KNSTRN, KPNA2, KPNB1, KRT18, KRT8, L1CAM, LAMB3, LAMC1, LAMC2, LARP1, LAS1L, LASP1, LIF, LMNB1, LPAR1,
LRRC59, LRRFIP2, LTBP1, LTBP3, LYAR, LYRM1, LYVE1, M6PR, MACROH2A1, MALL, MAML2, MAP3K14, MAP3K5, MAPRE2, MARCHF4, MASTL, MAT2A, MCM10, MCM4, MCM7, MCMBP, MELK, METRNL, MGLL, MGME1,
MICAL2, MKI67, MMP12, MPP4, MRPL3, MRPL37, MSANTD3, MSH6, MSN, MT1E, MT1X, MT2A, MTHFD1, MYBL2, MYH10, MYH9, MYO19, MYO1E, MYOF, NALF2, NARS1, NAT10, NAV1, NCAPD2, NCAPD3,
NCAPG2, NDC80, NDE1, NDRG1, NECAP2, NEDD9, NEFL, NEK2, NIBAN2, NMNAT2, NOLC1, NOP56, NOP58, NQO1, NR2F1, NSD2, NSG2, NT5DC3, NT5E, NTM, NUF2, NUP153, NUP188, NUP85, NUP98,
OLFM1, ORC6, OSBPL10, OSMR, OXSR1, PA2G4, PACSIN2, PAICS, PAPPA, PCDHA4, PCNA, PDIA3, PDIA4, PDIA5, PDIA6, PERP, PES1, PFKP, PHF19, PHLDA2, PITRM1, PLAT, PLAU, PLAUR, PLK1,
PLOD3, PLP2, PODXL, POLE3, POLH, POTEF, PPP1R18, PPP3CA, PPP4R1, PPY, PRC1, PRKCA, PRR11, PRR13, PRSS23, PSMC3IP, PSMD11, PSME3, PSMG1, PTGER2, PTK2, PTMA, PTPN1, PTX3, PYDC1,
PYGB, QSOX1, RAB35, RAB7A, RAB8A, RABGEF1, RACGAP1, RAI14, RASA3, RBM19, RCC1, REXO2, REXO5, RFC3, RFTN1, RFWD3, RFX4, RFX8, RGS5, RHPN2, RMDN3, RNASE1, RNASEH2A, RPS6KA2, RRM1,
RRM2, RRP1B, RRS1, RSU1, RTN1, S100A10, SACK1D, SACK1G, SAPCD2, SCG2, SDC4, SEC14L3, SEC23B, SEMA7A, SEPTIN3, SERPINB8, SERPINE1, SERPINE2, SF3A1, SF3A3, SFMBT1, SFPQ, SFXN1, SFXN3, SGK1,
SH2B3, SH3BGRL3, SH3BP4, SH3D19, SHCBP1, SHISA9, SIPA1L1, SKA1, SKA3, SLBP, SLC1A5, SLC20A1, SLC25A15, SLC2A3, SLC31A1, SLC35F2, SLC38A1, SLC39A14, SLC43A2, SLC43A3, SLC7A1, SLIT2, SMAD7, SMAP2, SMC1A,
SMURF1, SMURF2, SNAI2, SNRNP25, SNRPA1, SNRPF, SNX9, SOCS3, SOX2, SP140L, SPAG5, SPDL1, SQSTM1, SRGN, SRSF2, SRSF9, SRXN1, SSRP1, STC2, STEAP3, STIL, STXBP1, SUPT16H, SWAP70, SYNDIG1,
SYT12, TAC4, TACC3, TACR1, TAF5L, TAGLN, TAGLN2, TCF19, TCP1, TDP1, TEK, TENM2, TES, TFPI2, TFRC, TGFBR2, TGFBRAP1, THBS1, THEM4, TIAM1, TIMELESS, TIMP3, TIPE3, TK1, TLCD3A,
TLN1, TM4SF1, TMBIM6, TMEM132D, TMEM200B, TMEM200C, TMEM237, TMEM43, TMOD3, TMX2, TNFAIP3, TNFRSF10D, TOX, TPBG, TPM4, TPX2, TRAM2, TRIM25, TRIP13, TRMT6, TRMT61A, TRMU, TRNP1, TROAP, TRPC4,
TSPAN5, TSR1, TTBK1, TTL, TUBA1C, TWIST1, TYMS, UAP1, UBE2C, UCK2, UGDH, UHRF1, USP32, USP7, UXS1, VANGL1, VASP, VCL, VEGFC, VMP1, WDHD1, WDR1, WDR33, WDR53, WDR62,
WDR76, WNT5B, WWC1, XPO6, YARS1, YWHAB, YWHAH, ZBTB16, ZC3HAV1, ZMYND8, ZWINT

Down-regulated or lower (1378):
CDON, ZNF367, LITAF, BTC, SIM1, CAMK2A, MED28, AMOT, SERINC5, NAB1, JAM2, DENND2A, TARS3, GPR37, CSMD1, CMYA5, RASA4, NEK9, SORBS1, KCTD7, SLC24A4, PTPRD, FXR1, MYOZ1, DDX17,
LRRC28, TRIM55, WWTR1, ABCC9, IFI44L, RBMS3, TSPAN12, C11orf87, SULT1C4, ADGRA3, DES, COL21A1, COL16A1, CLSTN2, LRCH1, ASB1, CLCN5, NRK, ACTA1, PTN, SH3YL1, APLNR, COL25A1, CXCL12, EEF1A1,
ESRP1, KDM3A, GBP2, FGF13, ATXN1, COLQ, MYLK4, NNAT, WDR19, MYPN, H3C7, NACA, KAT6B, IQSEC2, NNT, COA5, HEY1, DAPK2, CPE, PPFIA4, ZNF891, PPP1R3C, EIF4B, PDE11A, UXT,
PAX1, SLC24A3, CACNA1S, IFTAP, INPPL1, MXRA5, EPHA4, ARMCX6, MRAS, ACVR2A, STK24, ATP1A2, ARK2C, SELENOW, EPCIP, WIPF3, NFYA, TSPAN33, IL17B, LRRN1, SH3PXD2A, NAPEPLD, NEO1, SRPK3, PTGES3L,
PLXNC1, SNX16, HEYL, SLC9A9, AGXT, NREP, DNASE1, GREB1, KLHL29, ADGRL3, ZNF445, PEG10, DCAF6, AIF1L, NBPF12, GRIP2, NKAIN4, SLC5A1, GOLGA8B, TCEA3, RREB1, SETD5, HEY2, PALMD, RYR3,
ASAH1, ATF7IP, EXOC4, RAB29, SMAD1, PACSIN1, CHRNG, USO1, BCL2L11, TMEM38B, TMEM132C, ZNF436, PPP1R3B, FYN, RMP64, SPAG6, ARGLU1, WSCD1, KDM5B, METTL24, KCND3, ZNF385C, STARD13, BCAS1, PAMR1,
CASS4, SMPX, AKR1C2, DCLK2, GXYLT2, NFIB, AK9, DOP1A, TMEM182, PRKG1, DYRK2, IL1RAPL2, TET3, FLRT2, LGR4, STYXL2, FOXD4L3, NT5C2, FGF7, MYCN, EGFLAM, FAT4, CHD6, SLC35D2, SERPINB6,
ADAMTS18, UBXN2B, LPAR4, ADAMTS17, SPON1, CTSK, RXRG, GRK5, ATP8B4, SSC4D, RWDD2A, CAV3, EDN3, VAMP1, STK32A, TMTC1, FBXO32, SGCG, SPTBN1, RASSF4, ACOT11, LIPG, TRAF5, TPPP3, MYH7B,
MMP2, ZNF711, EPHX2, ANK2, ZDHHC15, FRMPD1, SGCD, ZNF772, RCBTB2, MYBPC1, DYRK1A, FRAS1, PDGFD, OGT, DHRS3, ACHE, IGSF1, BIN1, DAZL, H3-7, NOTCH2, LNX1, ZNF555, ZHX2, KCNJ6,
CLASP1, BBS9, LRIG3, FAM20A, ABCG2, FRZB, PHF10, ZNF589, PGA3, MTA3, RASL11B, HENMT1, ANOS1, PNRC1, DNALI1, LDB3, EXOG, LUC7L, SORCS2, SLC6A16, MAOB, AGPAT4, MSI2, ZNF383, SRGAP2C,
SLC5A12, TGFB3, PPP1R12B, GRK3, ADGRD1, ZKSCAN7, ZNF512, THBS2, GARNL3, CLMN, TIA1, PLCE1, MAF, ABCG1, TP53INP1, ASB4, MEF2C, PRKCQ, SUGP2, ZSCAN2, RCAN2, TMEM38A, CCDC141, ARMCX3, MINAR1,
GCSAM, C1orf54, PARP8, OAS2, PBXIP1, CMBL, TRIM72, ADAMTS5, LAMA2, DOCK9, UNC45B, MYH14, YPEL2, GPRC5C, KRT40, PSEN2, KIAA1671, KCNN3, ZNF516, CBY3, SLC35E2B, PDZD2, MYO18B, CACNA1E, ST6GAL1,
PCGF3, FAM187A, GOLGA8A, CAPN6, RIMS4, TACC2, ZBTB8B, LRFN5, RNASEL, INKA2, MYH2, POPDC1, SCARA5, KIAA1755, PDE1A, TNNI2, GUCY1B1, STARD8, FGF4, WDR44, SSC5D, TMCC1, KLHL3, C14orf132, INTS6L,
PRR32, MPP2, ZNF248, SLC10A1, SMARCC2, VLDLR, RPRD1A, MMP11, GPR155, CYP2J2, MMAB, ANGPTL2, JPH2, SPIN3, MAN1A1, SYPL2, LMOD2, TRIL, EGLN3, DMRTC2, COL23A1, TMEM119, SKAP2, KLHL20, RDH10,
FCHSD2, MED12L, SYNPO2L, SLC16A4, DUSP22, MB21D2, ZNF81, TMEM117, AEBP2, CRYAB, DENND1B, MYF6, BEST3, TCF7L2, LRIG2, B4GALNT3, SULF2, DCX, ZFHX3, MYOM2, PIK3C2B, KDM5D, CECR2, MATN2, ACBD3,
MCC, RUNX1T1, ABLIM2, APOL4, CARD8, EPB41L3, C4orf54, EDA, MLLT11, ALDH1A3, COL19A1, FLVCR2, E2F8, TEF, USP6, PLCXD2, DECR1, FATE1, TSHZ2, NOD2, GRAMD1B, PCDHB9, TSPAN9, POGZ, SAMTOR,
SEMA6B, ALPK3, ABAT, PROX1, RNF217, AUTS2, C5orf24, COLGALT2, NKAIN2, DOCK6, PIGU, TMCC2, GLT8D2, RHOQ, SLC17A5, ST8SIA6, SLC4A4, LRRC3B, NBPF1, CD34, IFNLR1, FIGN, ARHGEF3, UBE4B, BMF,
ABLIM3, RNF150, H2AC6, SLF2, HINT3, BICC1, FGF18, TUT4, CFL2, GNB3, CACNB1, UTS2R, NAV3, PDE4DIP, ARHGAP6, TANC2, TEX14, SNX18, CHODL, GIT2, LRRC37A2, UBA7, CASTOR2, GAB2, KIF16B,
SUDS3, SH3BP5, ATP1B4, RD3, SSPN, PRKAB2, TTYH2, ADGRL2, ZNF385B, HELQ, NUDT13, FAM110A, KIF1B, FZR1, NEB, SMAP1, SEMA5A, PITX2, NPNT, NID2, ZNF106, MOB3B, ROBO1, MYH3, EPHA3,
COL12A1, ZNF510, SOX6, WBP1L, ZNF561, PI15, EGFL6, CORIN, STAU2, TRO, SYTL3, ANGPTL1, ZFP3, LGI1, CDO1, ELMO1, PRSS12, MYBPC2, DMPK, CSRP3, NCOA2, RMND5A, CAMLG, SFRP2, CNOT6L,
NEURL1, ARMCX4, PAPLN, TPRG1, NIPSNAP3B, GAS2, FLRT3, SERPINF2, USP46, CTNNA3, CD22, GRIK1, SEMA6A, GOLPH3L, KANK4, SMOC1, TDO2, KLHL14, FAM13C, STUM, NEK5, SOBP, RPS23, ARHGEF6, RASSF2,
PRKCSH, KLHDC10, FOXO1, SLC49A3, VASH1, PRPF38B, TMOD1, BRD3, RBFOX1, STX16, PNPLA3, MPPED2, ADPRM, ADAMTS9, FNDC1, WARS2, ADGRG5, BCL11B, ABCA8, AMPH, FOXO4, WDR27, AKAP4, PLXDC1, CHD3,
NES, PLAGL1, SUPT7L, INPP4B, ZC3H12B, ANTXR2, BTN3A2, DCAF5, NGFR, MPC1, RELL1, ZNF280B, GABRR1, MYH6, ARHGEF25, LTA4H, COL3A1, CLIP4, NT5C1A, IL18BP, ACTN2, NBPF14, PNKD, SPTAN1, LRP6,
CASQ2, CCDC92, SPG21, SRGAP2B, DACH1, MEX3A, SCN7A, CTDSPL, ZFYVE26, RYR1, MIA3, ASB16, RINL, CBFA2T3, MTERF2, LOXL4, LRRC39, SERPINF1, FAM240C, EIF3L, C1QTNF3, FBXW7, ITGB6, TRIM63, ERC2,
SMARCA1, ZNF419, PPFIBP2, HUNK, CD247, CACNG1, LOC102724023, ANKRD44, SIK3, CACNA1C, IFI6, GJA5, PRDM11, RNF144B, SETD7, ABCA7, NDP, LRBA, TMEM26, AKR1C1, TMEM131L, MYH8, APOBEC2, NEXN, CYP27C1,
ZEB1, CPAMD8, TMT1A, PGM5, HSPB3, RARB, FAM78A, ZNF532, ARLN, PLEKHA4, SOCS4, TNNI1, ACTC1, CCDC169-SOHLH2, FITM1, ASAP3, PIK3R1, GALC, TSPAN13, SLC22A3, SOSTDC1, CBFA2T2, PRICKLE1, S100PBP, HRC,
SEMA6D, TBX3, IGDCC4, MYOG, NCALD, AGO4, PRKCB, HTRA1, LINC02798, ATP2B1, MYH7, CACNA1G, TSSK4, SCAND3, ZCCHC24, SNCAIP, SPTB, UBE2E2, MTURN, CHST11, TBC1D10C, WNT6, ZNF706, RSRP1, RPS6KA5,
FAXDC2, MYO18A, ADGRG2, GJD4, FZD7, DNAH2, KIAA1549, OBSL1, OLFML2B, RRAGD, H1-0, CHRNA1, FMO1, COL4A5, RPL22, SMYD1, ENO3, PRDM8, ZKSCAN1, ADAMTSL3, HSPA12B, REPS2, NPEPPS, RNF144A, MUSTN1,
SH3BGRL, SASH1, ABCC5, CDH11, WNK3, GGA2, CD36, METAP1, SPARCL1, MOXD1, ZNF610, PRKN, DBT, RBM5, TFDP2, ZNF558, SCN4A, KLHL41, DEPTOR, SRL, STOX2, DPH5, ACCS, KIF26B, SLC7A7,
ZBTB5, TBC1D1, TSHZ3, ARRDC4, L3MBTL1, NECTIN1, RPS15A, ZMYM2, HIPK3, SETBP1, CNKSR3, RYR2, EDA2R, PKP2, AHCYL2, KCNN2, ZNF70, ZBTB44, SMOC2, IGSF9B, C10orf53, CNOT4, FGF9, LAMA4, DDIT4L,
SLC8A3, STRA6, ARPP21, MERTK, HDIP1, CRISPLD1, DIP2B, KLF8, CSRNP2, NDRG2, WSB1, GUCY1A1, ARHGAP9, ANO5, ZC3H11A, STAC3, BBS2, ACKR3, FAM174A, EBF3, TBC1D8, CYB5R1, MCOLN3, DNMT3A, ZEB2,
TPT1, DRP2, PNISR, KIAA0319L, ASS1, RBM20, KSR1, PLPP1, CKMT2, ZNF606, MPZ, CFAP20DC, PRLR, PRL, TP53BP2, PDE5A, HJV, IGFN1, GABRB2, BMPR1A, NEXMIF, CCNG2, KIF24, RASSF3, TMEM215,
SMAD3, MAMDC2, TRDN, MBTD1, HS6ST2, CAND2, TRAF6, AGAP2, ARHGAP42, MAPRE3, PLEKHD1, KIAA1217, FIBIN, OAS1, TDRD1, PTGDR2, CELF2, MUSK, MXI1, GPD1L, TP53BP1, ZBTB40, DDX60, MYL4, MYOM3,
PKHD1, SPEG, LRTM1, GPX7, TANC1, EYA2, NBAS, TRIM45, MYL11, MPG, RIPOR2, SCRG1, GADL1, CXCL10, AFAP1L2, CACNB4, DNAJC28, ITM2A, ASPN, DEPP1, KLHL40, DNAJA4, SEMA3B, COLEC11, PHF21A,
PPM1K, CREBZF, ANKRD10, COL11A2, ZNF397, NCOA1, OPN3, MTHFR, COL26A1, CPQ, TNNT3, DSCAML1, SHROOM3, PNMA8A, DGKB, OLFML1, CILP, AKAP7, RHOD, ZNF641, PTPN21, GSTA4, CFI, FREM2, SFRP4,
DOCK11, BTN3A3, PPP2R3B, FMNL3, CHRND, PMPCB, DACT1, ZNF556, EML6, ENDOD1, ANKFN1, ITGAD, TNFRSF19, HMCN1, TNNT2, NEDD4L, RHOJ, SPIDR, SLC15A2, FRMD3, SEPSECS, C4A, LDLRAD3, BECN2, UST,
PRKAA2, BDH2, PCNX4, RGS2, LHFPL2, AZIN2, SYNPO, KLF5, FRMD4B, MAMSTR, GDNF, ONECUT2, RAVER2, AGL, CYYR1, TMEM255A, FILIP1, SGCE, SEL1L3, UBN2, IFT140, IL11RA, ARX, FAM8A1, SEMA3D,
MRLN, PTGIS, ARHGEF37, OPHN1, COL6A6, MX1, AFAP1L1, AMPD1, GSTM2, PRUNE2, XIRP1, TNNT1, VGLL2, PSD3, DCN, PRXL2A, TNXB, TRANK1, IGF2, SPATS2, SYNC, CUX1, EMX2, CALCRL, SHANK1,
HEPH, LRRC1, ZNF737, CACHD1, STRIT1, MEGF10, GPC3, SESN3, GABBR1, GVQW3, NANOS1, MYOM1, ATAD2B, REEP1, FZD4, CAVIN4, CALCOCO1, PIK3R3, TENM3, ATP2B3, SNTB1, GPC6, MIMS2, EYA1, TCAF1,
PROS1, GSG1, RNF125, GMPR, ZFHX4, QTMAN, HOXB3, HMBOX1, TSC22D2, CCDC149, ADSS1, UTY, PEX2, H6PD, FYCO1, SPATA31H1, SHD, SNAPC3, PDGFRA, PLEKHA1, TET2, MSL1, KY, DNAAF3, ZNF396,
MYO15B, VGLL4, CYP2R1, ADH1C, CLCN4, ZNF608, FBXO10, BTRC, XIRP2, TMEM39A, TCF12, SLC6A17, COL14A1, MYLK2, LIMCH1, CCDC3, CHD7, RALGPS2, VASH2, MYL5, DOK5, IGSF3, LETMD1, TBCK, KCNH2,
ZBTB34, FARP1, HOMER2, SFRP1, MTSS1, SLC40A1, PLP1, PABPC4L, MYOT, LUM, COBL, CRISPLD2, PGA4, ABLIM1, MAML3, TMEM47, PDCD4, EMC10, MAP2K6, TNNC2, TTC13, ZC3HAV1L, PID1, LGI2, CCNL2,
IMPG2, PPM1E, VSTM4, GLI3, RBP1, CRTAC1, ZFP14, CYBRD1, MAMLD1, IGBP1, BPHL, PMEPA1, CASP9, TDRP, NUDT17, ZBTB26, AGTR2, OBSCN, TNNI3, ZNF467, RCOR3, N4BP3, CRACD, LMOD3, ADPRHL1,
EHBP1L1, PBX1, ENTREP1, ZNF704, NCAM1, P4HA3, RAP2C, RFTN2, FREM1, IL17RD, CLCN6, SLC22A31, SHISA2, GFRA1, SYNPO2, SLN, ANKS1A, ARL10, CCND2, PHETA2, OLFML2A, H3-3B, SEPTIN6, ALX4, TXNIP,
PIEZO2, DIP2C, MYO16, SCN2B, TRAK1, ZNF883, STK26, CNGA3, PITPNM3, KCTD12, C3orf52, C12orf76, MROH7, PANK1, PCMTD2, MYBPH, XPO4, EIF4A2, ZNF521, SLCO3A1, KLHL13, C1orf105, SATB1, QPRT, DNAH17,
NINL, PJA1, TLN2, PAX7, IGFBP5, H2BC5, RBM24, RETREG1, PLCD4, ZNF827, AASS, TTC3, LRIG1, COL4A6, TULP4, GTF2I, STX7, ASB8, GATM, SRGAP2, ITIH2, CDH15, TRPC5OS, PEG3, TECTA,
DOC2B, ARID2, CACNA2D1, CD37, RAB5B, SMARCA2, COL24A1, GPRC5B, ZBED8, EYA4, MYOZ2, ZNF251, NPIPB7, ADAMTS16, ECHDC2, PLAC1, ADAMTS4, ITM2B, MOAP1, TBX15, KBTBD7, IGSF11, IGF1, MDM4, CARNS1,
NR3C2, NHS, USP28, CCDC33, MEF2A, TTLL7, PLXDC2, FAM240B, TLR5, PYGM, SELENOP, TPM2, VPS8, BTBD9, PPARGC1B, PDGFRL, EIF3H, TCEAL1, F13A1, TPD52L1, AMER1, RC3H2, DCHS2, TOGARAM1, HECTD4,
SPATA7, KREMEN1, IL20RA, TRAPPC2, SDK2, PCMTD1, PREPL, SLC2A12, AKAP13, DSCAM, CRPPA, TMEM131, ZNF506, ABRAXAS1, COLEC12, AKAP6, JPH1, TMC6, DYM, PARM1, PABPC5, PKIA, SLC44A3, LRRN3, CAPN3,
ITGA7, ZBTB47, ALDH6A1, MCTP2, FNDC5, UBE2H, CSRP2, LDB2, KRABD2, IFIT1, FAM217B, SLC16A2, BOC, SENP7, ACACB, CCNI, SEPTIN4, TTC28, ZNF605, SIPA1L2, REM1, PCCA, ADAM19, DEPDC7, NLGN1,
ESYT3, LAMP3, ZNF471, LUC7L3, MDGA1, NHSL1, ATP7B, OSR2, RCOR1, SVIL, ASB15, SSBP2, DRC11, PAFAH2, ITGA6, PRKAR1A, BLCAP, RAET1E, ARHGAP32, DIPK2A, TMCC3, TCEAL7, CPEB4, ERBB3, ZNF568,
TSPAN7, MED12, TLCD2, QKI, RSPO3, ATP2A1, CDC14A, USP49, PDLIM3, KCNC4, CKM, TRIM13, ANGPTL6, PDZRN3, ZNF235, MCU, CORO6, CCNG1, TP63, KLHL31, PRSS35, ANAPC16, SERPINB9, JAM3, GTF2IRD2B,
MYL1, ACSM3, FKBP7, SYN2, TXLNB, ATF7, C10orf71, MYL6B, ARHGAP28, TENM4, PTPRT, PKNOX2, PPIC, BTN3A1, TRIM54, ZNF449, UBE2E3, NFIA, FRY, PRG2, NBPF10, PCDHGB6, FABP3, FST, EZH1,
SYTL2, TNIK, TLCD4, RAB42, ZNF391, RAG1, DAAM1, GLMN, RPL5, CASZ1, STON1, PSME1, MYLIP, NKD1, MFAP4, OGN, EIF4EBP2, NFE2, COL27A1, MORN1, SLC6A13, RBFOX2, IP6K3, ZNF154, LRRN4CL,
GYG1, ALPK1, MAP3K7CL, YPEL5, PTGFR, TMPRSS4, ICOSLG, HIF3A, TNK2, CLK4, TSC1, PARP9, MLLT3, BKGD, C1R, ZBTB18, ECM2, AKAIN1, S100A4, ALDH2, EIF3E, BARX2, GPNMB, ACSF2, ITIH5,
BMP2, MBD5, CCN3

Study: GSE164874
